# GSK1059615_NCI-H23

Organism: Homo sapiens
Source: Harmonizome dataset Tahoe Therapeutics Tahoe 100M Perturbation Atlas
Set type: drug perturbation
Association: gene-drug perturbation associations by differential expression of gene following drug perturbation
Measurement: gene expression by RNA-seq

GSK1059615 perturbation in NCI-H23 cell line (Tahoe Therapeutics)

Increased expression (100):
AKAP12, SCD, MCL1, RPL37, HERC4, THSD4, ITPR2, AEBP2, GOLGB1, KLRD1, PRH1, CLIP1, ERC1, WWOX, ATXN1, ZBTB20, TAS2R14, INTS6, MTHFD1L, EIF4G3, OSMR, GFPT1, ATP2B1, IGF1R, HNRNPA2B1,
ATF6, BBS9, RPL37A, PMEPA1, PHLDB2, SFPQ, MACF1, CDK13, PARP14, SMG1, DSCAM, HLA-B, PDLIM5, PHF3, HSPA8, FNDC3B, CNOT4, MAP4, NBEAL1, USP34, WNT2B, DST, CUX1, GPATCH2L, SEMA3C,
SHANK2, DOCK5, TRMT11, SVIL, VTI1A, EPC2, DNAH14, EXT1, GBE1, ARIH1, TPT1, KAZN, PDE10A, TANC2, PDE4D, DUSP16, HMGA2, PCNX4, C1S, AKAP9, STYK1, ADIPOR2, RABGAP1L, BRD2, MACROD2,
SOS2, HLA-E, LARP4B, WWTR1, RYR3, TIAM2, STPG4, MAP3K20, MBD5, TAF1, UBR4, ATG7, SLC60A2, AHNAK, IFI6, NFE2L1, LRRC23, ASXL1, WDR70, TRIM59, ANKRD11, ATRX, AGO3, AGAP1, COMMD1

Decreased expression (100):
GAPDH, PABPC1, TFPI2, VIM, TXNRD1, RAD51B, PFN1, BBX, PHIP, CAPZA1, HSP90B1, TPI1, SLC2A3, CCNL1, RTN4, MYL12B, EEF2, POLR2A, TMSB10, LDHB, EML4, POTEF, HSP90AB1, HMGA1, YBX3,
TOP2A, XPO1, ACTR2, EGR1, WSB1, CSDE1, PTMA, KTN1, PGK1, ZNF292, NUCKS1, MARCHF4, TMEM165, VDAC1, GPHN, LATS2, TRIO, EIF4A1, MORF4L2, YBX1, MMP12, TAX1BP1, PCNX1, SEPTIN7, FUT8,
ATXN2, PRKDC, ATP5F1B, KDM2A, H1-0, LMAN1, CCT4, CALM2, NCAPD2, WDR45B, ZMYND8, SYNCRIP, ARID2, IGF2, RUSC2, RPL8, SMC4, STAT1, IMMP2L, PDIA6, ADAM9, CTTNBP2NL, ADAR, ANP32E, PPP2R5E,
COG5, ERBIN, BSG, KRT18, TUBA1B, SRPK1, TPM2, LUC7L3, SRPK2, SINHCAF, SRGAP1, ADGRG6, SBF2, BRWD3, MAP3K14, OGA, TMPO, CBX3, CCDC88A, NAMPT, PDIA3, PPM1L, ADAM17, DEK, SCAF11
